# PLEKHG3

Organism: Homo sapiens
Source: CM4AI KOLF21J CRISPRi Gene Perturbation Atlas, Harmonizome

Up-regulated genes (247):
ABCA10 ABCB8 ACTL8 ADAD2 ADAM2 ADAM7 ADAMTSL5 ADAT3 ADGRE5 AJM1 AKAP14 AKR7L ALOXE3 ALPK2 AMER2 ANGPT4 ANKRD33 APOL1 ARR3 ASB15 ASIC3 ASIC4 ATF4 ATOH1 BFSP2
BNIP2 BRWD3 BTNL9 C10orf53 C16orf95 C19orf67 C7orf57 C8orf89 CACNG2 CACNG3 CARNS1 CCR7 CCR8 CCT5 CD53 CD80 CHRDL2 CHRM1 CIMIP5 CLCNKA CLEC18C CLEC5A COL28A1 CPA4 CPNE2
CPNE8 CRB1 CRYGB CTXND1 CYP2E1 CYP4A22 DDN DEDD DGAT2L6 DGUOK DHRS11 DHX36 DMP1 DNAJC5G DRC10 DRICH1 DRP2 DSG4 EHD3 ELFN2 EPX FABP12 FAM120A FAM9B FFAR4
FITM1 FLII FNIP2 FOXG1 FOXN4 FPR1 FRG2C FUT3 FYB2 GPR173 GPRC6A GSDMA GTF2I GYPB H3C13 H4C1 H4C12 HBE1 HBZ HCRTR1 HJV HMGCS2 HNRNPR HSPE1 HYAL2
IGFL3 IQCF3 KBTBD12 KCNJ1 KIAA1143 KL KLF7 KLHL21 KLHL31 KLHL35 KLK11 KLK3 LAPTM5 LGALS2 LILRB5 LINGO1 LOC124903233 LOC124906010 LRFN3 LRRC25 LRRC46 LRRC52 LRRK2 LRRN4 LRTM2
LSM11 LTB4R2 LY6L MAGEF1 MANSC1 MKX MT4 MTNR1B MYL3 MYO16 NANOS3 NFE2L2 NIM1K NLRP9 NOAZFP NPAS1 NPPA NR1H2 NRN1 NUBP2 OCM OR2A7 OR56A3 OR56B2 OR5B2
OTP OXER1 P2RX2 PATE4 PCDHGA12 PCDHGB1 PCDHGB3 PCID2 PDZD9 PELI3 PICALM PIH1D2 PIWIL3 PLEKHG7 POLR1E PRELP PRLHR PRRG4 PRRT4 PRSS54 PSCA PSMA4 PTPN7 PVALEF PXT1
RAB37 RAB8A RAD23B RASD1 REN RHAG RLBP1 RMND5A RNF10 S100A2 SCGB3A1 SDR9C7 SELENOI SELENOO SERPINA10 SERPINA6 SETD4 SHARPIN SHISA7 SIDT1 SIGLEC11 SLC17A6 SLC25A37 SLC35G3 SLC44A3
SLC4A1 SLC6A18 SLC6A2 SMIM17 SPATA31H1 SPDYE6 SPI1 SPINK1 SPINK13 SPINK9 SPNS2 SRGN STAB1 STMND1 STX11 SYNE3 TAF7L TAF9B TAL2 TCEAL5 TEX29 TMEM183A TMEM191B TMEM200B TMPRSS4
TMPRSS7 TNFRSF19 TNR TPI1 TPTE TPTE2 TRIM7 TUBA3D UBE2L5 UBN1 UBXN10 UNC45B VTN WFDC13 ZBED6 ZNF132 ZNF326 ZNF492 ZNF510 ZNF705A ZNF770 ZNF835
